Organism: Homo sapiens
Source: Enrichr library Diabetes Perturbations GEO 2022
Set type: genes differentially expressed in disease samples or models against controls
Resource: https://appyters.maayanlab.cloud/#/Gene_Expression_T2D_Signatures

Up-regulated or higher (176):
COL6A1, ST3GAL4, NCAM2, KCTD14, MMP9, SLC4A4, PLAT, SDHC, IL1RN, CLDN4, ANKRD1, HACD1, SERPINF1, SCN9A, TMEM86B, ENPP1, MMP14, CLDN2, CTRB1, MMP7, PALLD, IL11, FMOD, TSPAN1, SPRR1A,
PDGFRA, ANTXR2, IGFBP4, OLFML3, CCL22, MYRF, B4GALNT1, VCAN, SPACA6, FGB, GSTA4, HK2, ACKR5, LUM, ARAP2, FERMT1, COL6A2, ADAMTS9, HMGCS2, PLOD2, SDC1, TFF1, CD52, HILPDA, FBLN2,
CYP1B1, ETS1, NFIB, FBLIM1, IL2RG, UNC13A, CAPN8, FZD1, PLAU, CTSC, ADM, PFKFB3, VSIG2, DUOXA2, IFNA16, ADAMTS4, ZFP36L1, SEMA7A, SCARA3, POSTN, ANXA1, SOX9, COL3A1, ANXA3, PDGFC,
PMEPA1, DMBT1, MMP2, ADGRE5, CXCR4, PLTP, GLI3, JAG1, MYD88, RUNX1, COL8A1, TSPAN18, SLC6A8, HAMP, GABRP, MBOAT1, LOX, AEBP1, PROCR, ANO1, TGFB1, RDH10, TNC, LBP, JCHAIN,
MYO5C, SPRR2F, CBLC, BHLHE40, SERPINB2, GALNT3, GJA1, SLC16A3, LDHA, TNS1, MFAP5, SMAD3, CD14, DUOX2, TGFBI, FBN1, KANSL1, PLA2G7, HK1, KRT19, MMP12, MUC13, COL6A3, RRAS, COL1A2,
TIMP3, AHNAK2, ITPRIPL2, SERINC2, HSPG2, ITGB6, DAB2, FN1, DUSP8, MUC1, KRT20, OSMR, TNIP3, TIMP1, TMSB10, CYP1A1, ADGRL2, DDR2, TGM2, VTCN1, SLC41A2, COL1A1, SLC38A1, CXCL5, LRP1,
PDLIM1, AK4, PXDN, LAMA4, PDE4D, NES, MYOF, LRG1, CDH6, HAS2, ABCA1, CTSE, SPARC, ITGA2, GALR3, STOM, TPM1, COL15A1, DHRS3, INHBA, LTBP4, CPA1, PIEZO2, PLET1, SLC2A1,
MEDAG

Down-regulated or lower (121):
ADORA2B, ANKS4B, APOF, BST2, CCL28, CENPH, CENPI, CENPK, CHAF1B, CHRAC1, CMPK2, COX7B, CTDSP1, CXCL10, CYCS, DACT2, DAPL1, DDIAS, DDX60, DEFB1, DEXI, DHDH, DHX58, EGFL6, EIF2AK2,
ENTPD7, FBXW7, FPGS, GADD45GIP1, GALNS, GBP2, GBP3, GBP7, GCNT1, GCSAM, GSTZ1, HAPLN1, HERC6, HMMR, IDI1, IFI27, IFI35, IFI44, IFIH1, IFIT1, IFIT2, IFIT3, IRF7, ISG15, ITPA,
KIF18A, KLHL14, KNTC1, LMO1, LRRTM2, LSM3, LUZP2, MAD2L1, MASTL, ME3, MITD1, MNDA, MT-ND6, MX2, MYBL1, NLRC5, OAS2, OTUB2, PARP12, PARP14, PARP9, PAX8, PBK, PPP1R1A, PSMB8,
RDM1, RHBDD3, RNF213, RPS10, RSAD2, RTP4, RWDD2A, SAMHD1, SDHAF4, SEC61B, SFRP5, SGTB, SLAIN2, SLC38A5, SMIM1, SP100, SP140, STAT1, STAT2, STEAP4, STOX1, SV2B, SYNPO2, TAC4, TAT,
TCF19, TLR3, TMED6, TNFSF10, TOMM5, TOP2A, TOR1AIP1, TOR3A, TRDN, TRIM5, TSLIG3B, TTC28, TTC32, TTK, TUBG2, UBE2L6, UCN3, UQCR10, USP18, XAF1, ZBP1

Gene list: GSE94846 PAX8-Overexpression Mm Chip Islet
Study: GSE94846
